Gene set: CPC008 VCAP 24H-ncgc00182390-01-10.0
Species: Homo sapiens
Database: Enrichr library LINCS L1000 Chem Pert
Set type: genes differentially expressed after treatment with a drug or compound
Resource: https://clue.io/

Up-regulated or higher (50):
- ABAT (4-aminobutyrate aminotransferase)
- ABCA1 (ATP binding cassette subfamily A member 1)
- ADCY9 (adenylate cyclase 9)
- ADH5 (alcohol dehydrogenase 5 (class III), chi polypeptide)
- AJAP1 (adherens junctions associated protein 1)
- AKAP13 (A-kinase anchoring protein 13)
- ALDOB (aldolase, fructose-bisphosphate B)
- ALG8 (ALG8 alpha-1,3-glucosyltransferase)
- ALOX5AP (arachidonate 5-lipoxygenase activating protein)
- AMIGO2 (adhesion molecule with Ig like domain 2)
- ANKRD12 (ankyrin repeat domain 12)
- APOE (apolipoprotein E)
- ASF1A (anti-silencing function 1A histone chaperone)
- ATAD2 (ATPase family AAA domain containing 2)
- B9D2 (B9 domain containing 2)
- BNC2 (basonuclin zinc finger protein 2)
- CACNA1I (calcium voltage-gated channel subunit alpha1 I)
- CANT1 (calcium activated nucleotidase 1)
- CASKIN2 (CASK interacting protein 2)
- CD81 (CD81 molecule)
- CDH15 (cadherin 15)
- CDHR1 (cadherin related family member 1)
- CEBPD (CCAAT enhancer binding protein delta)
- CEP97 (centrosomal protein 97)
- CHIC2 (cysteine rich hydrophobic domain 2)
- CLN3 (CLN3 lysosomal/endosomal transmembrane protein, battenin)
- EDEM3 (ER degradation enhancing alpha-mannosidase like protein 3)
- EN2 (engrailed homeobox 2)
- EP300 (EP300 lysine acetyltransferase)
- ERGIC3 (ERGIC and golgi 3)
- ERLIN1 (ER lipid raft associated 1)
- HSPH1 (heat shock protein family H (Hsp110) member 1)
- HUS1 (HUS1 checkpoint clamp component)
- IFT81 (intraflagellar transport 81)
- KCND3 (potassium voltage-gated channel subfamily D member 3)
- LOC100170939
- LYRM1 (LYR motif containing 1)
- METTL4 (methyltransferase 4, N6-adenosine)
- MNAT1 (MNAT1 component of CDK activating kinase)
- MYLK (myosin light chain kinase)
- NOC2L (NOC2 like nucleolar associated transcriptional repressor)
- PKP3 (plakophilin 3)
- POLD4 (DNA polymerase delta 4, accessory subunit)
- PTK2B (protein tyrosine kinase 2 beta)
- RETREG2 (reticulophagy regulator family member 2)
- RPAP1 (RNA polymerase II associated protein 1)
- STX1A (syntaxin 1A)
- SYNGR3 (synaptogyrin 3)
- TMEM258 (transmembrane protein 258)
- XK (X-linked Kx blood group antigen, Kell and VPS13A binding protein)

Down-regulated or lower (26):
PPP6R1, DKC1, AKR1B1, ALDH6A1, PSG3, OR10J1, NUS1P3, SPTAN1, IL16, ART3, TAF7L, CNOT4, CNTNAP1, PTPRF, INO80B, RECK, GPR135, CYP4A11, CTNND1, APOOL, CPSF7, SMNDC1, COPB2, APOF, CABIN1,
CETN3
